Gene list: MUC1
Species: Homo sapiens
Database: Harmonizome dataset CM4AI KOLF21J CRISPRi Gene Perturbation Atlas
Description: mucin 1, cell surface associated. This gene encodes a membrane-bound protein that is a member of the mucin family. Mucins are O-glycosylated proteins that play an essential role in forming protective mucous barriers on epithelial surfaces. These proteins also play a role in intracellular signaling. This protein is expressed on the apical surface of epithelial cells that line the mucosal surfaces of many different tissues including lung, breast stomach and pancreas. This protein is proteolytically cleaved into alpha and beta subunits that form a heterodimeric complex. The N-terminal alpha subunit functions in cell-adhesion and the C-terminal beta subunit is involved in cell signaling. Overexpression, aberrant intracellular localization, and changes in glycosylation of this protein have been associated with carcinomas. This gene is known to contain a highly polymorphic variable number tandem repeats (VNTR) domain. Alternate splicing results in multiple transcript variants.[provided by RefSeq, Feb 2011] (NCBI Entrez Gene Database, 4582)
Set type: gene perturbation
Association: gene-gene perturbation associations by differential expression of gene A following perturbation of gene B
Measurement: gene expression by RNA-seq

Increased expression (237):
HSD3B7, DMRT1, ARMC12, ANO3, NME5, SIAH3, B3GALT2, WNT8B, AIFM3, CD300A, ASIC4, WNT9B, OTOF, CLIC5, VCX, MUC20, SERTM1, S100A14, PNLDC1, GOLGA8H, IMPG2, LRRC53, AADACL4, CLEC12A, SLC35G6,
FGF21, CXorf65, SLC25A47, SIRPB2, GPR52, OSGIN1, SLC46A3, LY86, LCN12, PANO1, GPAT2, THEMIS, MRC1, HBZ, FABP4, ADAT3, SHE, OC90, KHDC3L, SPP2, MS4A18, PTGER4, GFI1, PRR29, MT1HL1,
FOLR3, FGF6, CST11, COXFA4L3, PTH1R, GBP3, LTB4R2, ALX4, MLN, SLC2A5, RSPH4A, ADRB1, CCDC187, CATSPERZ, SEPTIN12, SPMAP1, SPMIP9, SPATA31H1, LOC124903233, ZNF593OS, H4C12, SMIM35, IHO1, SAG, SPATA22,
WNT11, PTGDR2, MAP1LC3C, LIPC, IL36G, FPR1, USH1G, MEP1A, THPO, IL31RA, AWAT1, ARMCX5-GPRASP2, KL, CSAG3, TIMD4, MYOC, CCK, KLRF1, GDF10, OR5P3, RRH, CXCR6, EFCAB3, RGS13, TCEA3,
PRTN3, ITGBL1, ALAS2, SLC6A20, IL13RA2, IDI2, OR3A1, OR3A3, LGALS12, CIDEA, IL12A, AGR2, ACSM5, OCM, SAMD5, OR8D4, P2RY13, EVPLL, WNT7B, NUPR1, ENTPD8, RSPH10B, FIBIN, MAB21L3, CLEC4G,
ANKS4B, P2RX6, PLET1, CALHM3, WFDC6, SIRPG, BPIFB1, C5AR2, CHRM4, NEUROD2, APOL1, ASCL3, SDSL, NAT16, FES, OR10A5, TRPM5, OR14A2, PDK4, TRIML1, MLC1, POU3F2, EPO, TGM7, SCN3A,
CCDC78, ANKRD30A, GH1, DRC7, PASD1, HHAT, HAPLN3, ALKBH4, ATP6AP1, SLC22A9, EPB41, TSPAN11, ATP8B1, DCAF7, WWP1, TMEM86B, MPPED2, SERF2, DTX4, CHD8, SMPDL3B, UBE2O, TMEM106C, SCNN1A, EIF5A2,
PIP5K1A, EEF1G, HSF5, FMNL2, PIGL, POLR3K, TYW2, SYAP1, NDUFB6, NDOR1, HTR2B, RPL37A, GNRHR, IFI6, C1QTNF2, SDS, SHC2, RASGRF1, SPAG9, RPS5, SPMIP8, CFAP144, TRPC5OS, CARM1, GALE,
CHST11, C11orf58, RPL28, PTCD1, DOLK, KLF11, GYG1, CD58, LRRC8C, ANP32A, CENPB, BLMH, C20orf96, NARS1, CCNF, PALM, FAM13B, APC, ZNF879, TP53, PXYLP1, CHPT1, PDK2, IKBKG, JAKMIP2,
PCDHA4, AHSP, NDUFA13, RPSA2, LAMA3, RPL34, ACBD7, PAPLN, THSD4, MAEA, MTRES1, LIMK1

Decreased expression (142):
- SERF1B (small EDRK-rich factor 1B)
- TULP2 (TUB like protein 2)
- TMEM238 (transmembrane protein 238)
- TRIM17 (tripartite motif containing 17)
- TNXB (tenascin XB)
- CTNNAL1 (catenin alpha like 1)
- IKZF3 (IKAROS family zinc finger 3)
- GADD45G (growth arrest and DNA damage inducible gamma)
- RGPD8 (RANBP2 like and GRIP domain containing 8)
- SYNPO2L (synaptopodin 2 like)
- RLF (RLF zinc finger)
- GNA15 (G protein subunit alpha 15)
- KRTAP5-11 (keratin associated protein 5-11)
- GABRA1 (gamma-aminobutyric acid type A receptor subunit alpha1)
- FNDC7 (fibronectin type III domain containing 7)
- FRMPD2 (FERM and PDZ domain containing 2)
- SLC15A5 (solute carrier family 15 member 5)
- LMO1 (LIM domain only 1)
- FAM86B1 (family with sequence similarity 86 member B1 (gene/pseudogene))
- TNIP3 (TNFAIP3 interacting protein 3)
- CERCAM (cerebral endothelial cell adhesion molecule)
- TMEM150B (transmembrane protein 150B)
- HSPB2 (heat shock protein family B (small) member 2)
- ITIH6 (inter-alpha-trypsin inhibitor heavy chain family member 6)
- LAMP5 (lysosome associated membrane protein 5)
- TRPM1 (transient receptor potential cation channel subfamily M member 1)
- BRINP3 (BMP/retinoic acid inducible neural specific 3)
- AGBL4 (AGBL carboxypeptidase 4)
- OVCH1 (ovochymase 1)
- CDHR2 (cadherin related family member 2)
- MYO7A (myosin VIIA)
- HAPLN1 (hyaluronan and proteoglycan link protein 1)
- PLA2G2A (phospholipase A2 group IIA)
- GPR87 (G protein-coupled receptor 87)
- RASD1 (ras related dexamethasone induced 1)
- FAM151A (family with sequence similarity 151 member A)
- HEY1 (hes related family bHLH transcription factor with YRPW motif 1)
- CAPN9 (calpain 9)
- SLC17A6 (solute carrier family 17 member 6)
- CFAP141 (cilia and flagella associated protein 141)
- CHCT1 (CHD1 helical C-terminal domain containing 1)
- MDGA1 (MAM domain containing glycosylphosphatidylinositol anchor 1)
- ZNF99 (zinc finger protein 99)
- RELN (reelin)
- GJA5 (gap junction protein alpha 5)
- PCDHGA1 (protocadherin gamma subfamily A, 1)
- TMEM139 (transmembrane protein 139)
- SHISA8 (shisa family member 8)
- F5 (coagulation factor V)
- P2RX3 (purinergic receptor P2X 3)
- P2RY8 (P2Y receptor family member 8)
- NLRP14 (NLR family pyrin domain containing 14)
- ADM2 (adrenomedullin 2)
- FBXO48 (F-box protein 48)
- TMT1B (thiol methyltransferase 1B)
- B2M (beta-2-microglobulin)
- STEAP1 (STEAP family member 1)
- CHST1 (carbohydrate sulfotransferase 1)
- ACE (angiotensin I converting enzyme)
- MRPL21 (mitochondrial ribosomal protein L21)
- MRPS30 (mitochondrial ribosomal protein S30)
- MTHFD2 (methylenetetrahydrofolate dehydrogenase (NADP+ dependent) 2, methenyltetrahydrofolate cyclohydrolase)
- LRRC47 (leucine rich repeat containing 47)
- RTL8B (retrotransposon Gag like 8B)
- DRP2 (dystrophin related protein 2)
- PLSCR1 (phospholipid scramblase 1)
- CFAP95 (cilia and flagella associated protein 95)
- HSD17B1 (hydroxysteroid 17-beta dehydrogenase 1)
- CLCN7 (Cl-/H+ antiporter 7)
- THAP5 (THAP domain containing 5)
- PCDHB14 (protocadherin beta 14)
- PSD (pleckstrin and Sec7 domain containing)
- CPM (carboxypeptidase M)
- PPOX (protoporphyrinogen oxidase)
- ATG9B (autophagy related 9B)
- WBP2NL (WBP2 N-terminal like)
- PRDM16 (PR/SET domain 16)
- CBX2 (chromobox 2)
- ZNF830 (zinc finger protein 830)
- NUTM1 (NUT midline carcinoma family member 1)
- KREMEN1 (kringle containing transmembrane protein 1)
- TRIM47 (tripartite motif containing 47)
- CCNJL (cyclin J like)
- SLC2A11 (solute carrier family 2 member 11)
- EXOC2 (exocyst complex component 2)
- PIK3C3 (phosphatidylinositol 3-kinase catalytic subunit type 3)
- PURA (purine rich element binding protein A)
- ZKSCAN1 (zinc finger with KRAB and SCAN domains 1)
- BET1L (Bet1 golgi vesicular membrane trafficking protein like)
- MLH1 (mutL homolog 1)
- CFAP70 (cilia and flagella associated protein 70)
- SNORC (secondary ossification center associated regulator of chondrocyte maturation)
- NUP188 (nucleoporin 188)
- MAP6D1 (MAP6 domain containing 1)
- WDR77 (WD repeat domain 77)
- UNKL (unk like zinc finger)
- TCEAL1 (transcription elongation factor A like 1)
- CFD (complement factor D)
- ZDHHC2 (zDHHC palmitoyltransferase 2)
- ZNF540 (zinc finger protein 540)
- PHYKPL (5-phosphohydroxy-L-lysine phospho-lyase)
- SLC38A10 (solute carrier family 38 member 10)
- MRPL17 (mitochondrial ribosomal protein L17)
- BST1 (bone marrow stromal cell antigen 1)
- SBK2 (SH3 domain binding kinase family member 2)
- SERTAD4 (SERTA domain containing 4)
- CSGALNACT1 (chondroitin sulfate N-acetylgalactosaminyltransferase 1)
- ME2 (malic enzyme 2)
- CD101 (CD101 molecule)
- RNPEP (arginyl aminopeptidase)
- PLSCR4 (phospholipid scramblase 4)
- ARL6IP6 (ARF like GTPase 6 interacting protein 6)
- FAH (fumarylacetoacetate hydrolase)
- NOP10 (NOP10 ribonucleoprotein)
- ERMARD (ER membrane associated RNA degradation)
- SELENOF (selenoprotein F)
- DNMBP (dynamin binding protein)
- ENO3 (enolase 3)
- RSF1 (remodeling and spacing factor 1)
- SLC27A1 (solute carrier family 27 member 1)
- MED30 (mediator complex subunit 30)
- ZNF518B (zinc finger protein 518B)
- USP8 (ubiquitin specific peptidase 8)
- UTP23 (UTP23 small subunit processome component)
- SIRT4 (sirtuin 4)
- TCIRG1 (T cell immune regulator 1, ATPase H+ transporting V0 subunit a3)
- ABI3BP (ABI family member 3 binding protein)
- CAPN3 (calpain 3)
- WNT4 (Wnt family member 4)
- C1R (complement C1r)
- CFAP44 (cilia and flagella associated protein 44)
- FOSL2 (FOS like 2, AP-1 transcription factor subunit)
- LMNA (lamin A/C)
- INPP5B (inositol polyphosphate-5-phosphatase B)
- RIPOR2 (RHO family interacting cell polarization regulator 2)
- RBM12 (RNA binding motif protein 12)
- RABGAP1L (RAB GTPase activating protein 1 like)
- CLINT1 (clathrin interactor 1)
- C15orf61 (chromosome 15 open reading frame 61)
- CYB5R2 (cytochrome b5 reductase 2)
- DUS1L (dihydrouridine synthase 1 like)
- FXYD6 (FXYD domain containing ion transport regulator 6)
